# Dubinidine

Organism: Homo sapiens
Source: Enrichr library LINCS L1000 Chem Pert Consensus Sigs
Set type: genes differentially expressed after treatment with a drug or compound
Resource: https://maayanlab.cloud/sigcom-lincs/#/Download

Up-regulated or higher (247):
S100A8, PLK2, SELENOT, RAD23B, SLC2A4RG, PSMD3, IRF8, ZNF512B, CD74, ARL5A, GALC, CITED2, AIM2, BTBD2, DNMT1, CAPG, PRUNE2, ADAM10, RFTN1, DUSP14, SLC3A1, PNMA2, HLA-DQA1, ASPM, STAP1,
CA11, LMNB2, TGFB1, LMAN1, PRF1, CA9, TIAM1, SERPINB3, NNT, PSMB5, ACO2, ACIN1, AUTS2, EDEM1, HNMT, MLEC, TFRC, PLCB1, CYCS, DENND4A, TASOR, GYS1, DENND1B, TOP2A, MEIS2,
STX6, NVL, MELK, KLHDC3, BCHE, SLC25A1, SERPINB2, KRT16, SHC1, LAMA4, PDE4B, OXA1L, SSBP3, GPR37, CKB, CTSH, FASTKD5, NT5DC2, SMPDL3A, GLRX, PMP22, LGALS8, ENO2, MTCL1, ANAPC2,
ABHD17A, TCTA, NPEPPS, CAMK2N1, TNIK, DNAJB6, CLCA2, ALDH1A1, RXRA, MSRB1, EDEM3, POLDIP3, TMEM132A, IMPA2, LPAR6, CSTA, CCNA2, HLA-DQB1, AP5M1, GRAMD4, MRPS2, CALML5, HLA-DMA, NUSAP1, RASGRP1,
ARF3, LGALS2, CAPN2, MOXD1, SNTB1, TRIB2, SRC, SLC7A11, CCL5, CALR, COMT, MAPK1, PIEZO1, S100A9, P2RX4, ATXN10, SPRR1B, PPP6C, FBXO46, SLC4A2, SLC4A4, DIPK1A, ZNF580, SLC11A2, CAPNS1,
ST6GAL1, KLK5, RTN2, VLDLR, LY6D, HLA-DOB, SETD5, CXCL10, WEE1, ATP1A1, PKM, NR1H2, POLR2E, PRAME, GNLY, TPD52L1, TNFSF10, CYC1, TNNC2, PRC1, TTN, P3H2, HSPB8, EXT1, MPZL2,
RNH1, CXCL9, CDK6, TLN1, CD8A, TOMM22, IPO13, LOX, S100A7, MEX3D, CDK19, CSGALNACT1, ALOX5AP, PFKM, YES1, PEG10, SPTSSA, BCL7A, CASD1, TIMM17A, FXYD2, LAMP3, GYPC, TENM1, YBX3,
IKBKE, TMEM158, MEST, KLRK1, BTK, B3GNT2, SRSF1, EMX2, IL32, LAT2, MKNK1, KRT6A, IL2RB, DMPK, SCD5, LTF, TLK2, SERPINB4, MICAL3, KIF20A, SINHCAF, RETREG1, CS, CCDC86, TYMS,
AQP3, NOX4, CNN3, NUP205, RBM15B, ARID1A, SERPINB9, TGM2, POSTN, KRT81, YWHAH, PSME3, CHRNA1, UQCRFS1, CA2, SLC1A3, VEGFA, GZMA, CHST2, PIK3CA, APBA2, DNAJA3, CNPY3, PAXBP1, PPP2R3A,
SLC6A8, AMDHD2, BBOX1, PON3, EREG, B4GALT5, FKBP1A, DAPK1, ADGRL2, EXOC5, RRM2, PSG5, GPSM3, CA12, PDZK1IP1, OXTR, IDO1, ALDH2, PAFAH1B1, PCLAF, EYA1, HLA-DMB

Down-regulated or lower (245):
ABHD2, ACAA2, ACKR1, ACKR3, ACTA2, ADD3, ADGRF5, ADGRL4, ADH5, ADIRF, ADRA2A, AGR2, AKIRIN1, ALB, ALDOB, ALPK1, ANKRD11, ANO1, ANO10, ANP32B, ANXA3, AOC3, AQP9, AREG, ARHGEF40,
ARL3, ATF3, ATP8B1, BBX, BDH2, BGN, BHLHE41, BRCA1, C7, CAP1, CASP7, CD320, CD36, CDO1, CEACAM5, CFH, CILP, CLEC3B, CLIC5, CLN8, COL10A1, COL14A1, COL16A1, COL17A1, COMP,
CPE, CPS1, CRISPLD2, CRK, CSNK1A1, CSRP2, CXCL12, CXCL2, CXCL8, DACH1, DACT1, DAPP1, DCXR, DDHD2, DECR1, DEFA6, DKK3, DLK1, DNAJC12, DSG2, EBP, EDNRA, EFNB2, EIF5A, EIF5B,
ELK3, ELN, ENPP1, EPHA3, ERP44, ESD, ESR1, FABP1, FABP4, FBLN5, FBP1, FBXO11, FRZB, FST, G0S2, GMDS, GOLGA8A, GPM6B, GPX2, GPX3, GSTM3, HAUS2, HELLS, HEPH, HMGCS2,
HSD11B1, HSD17B2, HSD17B4, HSPA1A, ICAM2, ID1, IFI27, IFI6, IFIT1, IFIT2, IFIT3, IGF1, IGFBP4, IGFBP6, IKZF1, IL1B, IL1R1, INHBA, JAM2, JAM3, KLF5, KLF6, KRT20, L1TD1, LAGE3,
LAMC2, LAMP1, LANCL1, LGALS3BP, LGALS4, LHFPL6, LRRFIP1, LSM5, LYPLA1, MAB21L2, MAFB, MANF, MAP1LC3B, MATN2, MCAM, MCUR1, MFAP4, MFAP5, MGP, MICAL2, MMRN2, MNT, MT1F, MT1H, MT1HL1,
MT1X, MUC2, MXRA5, MYH11, MYLK, NANS, NAT1, NFIB, NUP93, OGN, OLFM4, OMD, PALLD, PCM1, PDE1A, PDE2A, PDGFA, PDIA3, PHF20, PLS3, PLSCR3, POGLUT2, PRELP, PRSS3, PTGS2,
PTHLH, PTPRN2, RAB11FIP1, RAP1GAP, RAP1GAP2, RAP2A, RBM22, RBM34, RBP4, REG3A, RGS5, RRAGD, S100P, SARAF, SAT1, SCG5, SCGB2A2, SCUBE2, SERPINA1, SERPINB5, SKP1, SLC20A1, SLC26A3, SMAD2, SNAI2,
SORD, SPARC, SPARCL1, SPINK1, SPINK4, SRPX, ST6GALNAC2, STK10, STN1, TAGLN, TAOK1, TAX1BP3, TBX2, TBX3, TFF1, TFF3, THBS4, THY1, THYN1, TIMP3, TM4SF1, TM4SF4, TMT1A, TOB1, TOMM34,
TPBG, TREM1, TRIM8, TSPAN8, TTR, TUBA1A, TXNDC9, UCHL3, UGDH, UPK1A, UPP1, USP7, UTP14A, VWF, WFS1, XPNPEP1, ZC2HC1A, ZNF160, ZNF165, ZNF721
